# Omeprazole (sodium)_RKO

Organism: Homo sapiens
Source: Harmonizome dataset Tahoe Therapeutics Tahoe 100M Perturbation Atlas
Set type: drug perturbation
Association: gene-drug perturbation associations by differential expression of gene following drug perturbation
Measurement: gene expression by RNA-seq

Omeprazole (sodium) perturbation in RKO cell line (Tahoe Therapeutics)

Increased expression (100):
- DLC1 (DLC1 Rho GTPase activating protein)
- TTR (transthyretin)
- KMT2E (lysine methyltransferase 2E (inactive))
- ELL2 (elongation factor for RNA polymerase II 2)
- TRIO (trio Rho guanine nucleotide exchange factor)
- SETD5 (SET domain containing 5)
- ZNF292 (zinc finger protein 292)
- AKAP9 (A-kinase anchoring protein 9)
- MMAB (metabolism of cobalamin associated B)
- OSBPL8 (oxysterol binding protein like 8)
- PIAS2 (protein inhibitor of activated STAT 2)
- WDR43 (WD repeat domain 43)
- NFAT5 (nuclear factor of activated T cells 5)
- NUP58 (nucleoporin 58)
- ARHGEF28 (Rho guanine nucleotide exchange factor 28)
- ERO1A (endoplasmic reticulum oxidoreductase 1 alpha)
- FOXJ3 (forkhead box J3)
- FMNL2 (formin like 2)
- ITPR3 (inositol 1,4,5-trisphosphate receptor type 3)
- NCKAP1 (NCK associated protein 1)
- KMT2C (lysine methyltransferase 2C)
- PSME4 (proteasome activator subunit 4)
- KDM7A (lysine demethylase 7A)
- C1orf52 (chromosome 1 open reading frame 52)
- LPP (LIM domain containing preferred translocation partner in lipoma)
- FRMD4A (FERM domain containing 4A)
- EPB41L2 (erythrocyte membrane protein band 4.1 like 2)
- IGF2BP2 (insulin like growth factor 2 mRNA binding protein 2)
- HIVEP2 (HIVEP zinc finger 2)
- RAD51B (RAD51 paralog B)
- BHLHE40 (basic helix-loop-helix family member e40)
- RAD23B (RAD23 nucleotide excision repair protein B)
- CHD1 (chromodomain helicase DNA binding protein 1)
- ITCH (itchy E3 ubiquitin protein ligase)
- PAPOLA (poly(A) polymerase alpha)
- MAP4K5 (mitogen-activated protein kinase kinase kinase kinase 5)
- ATP13A3 (ATPase 13A3)
- SEC24A (SEC24 homolog A, COPII component)
- RNF145 (ring finger protein 145)
- BTAF1 (B-TFIID TATA-box binding protein associated factor 1)
- LCORL (ligand dependent nuclear receptor corepressor like)
- MXI1 (MAX interactor 1, dimerization protein)
- BBX (BBX high mobility group box domain containing)
- CALD1 (caldesmon 1)
- CNOT4 (CCR4-NOT transcription complex subunit 4)
- ADAM9 (ADAM metallopeptidase domain 9)
- FOXO3 (forkhead box O3)
- KDM6A (lysine demethylase 6A)
- RBPJ (recombination signal binding protein for immunoglobulin kappa J region)
- SBF2 (SET binding factor 2)
- RLF (RLF zinc finger)
- PPP2R2A (protein phosphatase 2 regulatory subunit Balpha)
- USP3 (ubiquitin specific peptidase 3)
- TPD52 (tumor protein D52)
- CRACD (capping protein inhibiting regulator of actin dynamics)
- MKI67 (marker of proliferation Ki-67)
- GOLGA4 (golgin A4)
- MTMR3 (myotubularin related protein 3)
- BNIP3L (BCL2 interacting protein 3 like)
- KMT2A (lysine methyltransferase 2A)
- FNIP1 (folliculin interacting protein 1)
- CAPRIN1 (cell cycle associated protein 1)
- TSC22D2 (TSC22 domain family member 2)
- CRKL (CRK like proto-oncogene, adaptor protein)
- HIF1A (hypoxia inducible factor 1 subunit alpha)
- MKLN1 (muskelin 1)
- ATN1 (atrophin 1)
- BRWD3 (bromodomain and WD repeat domain containing 3)
- SRRM1 (serine and arginine repetitive matrix 1)
- RASA2 (RAS p21 protein activator 2)
- TET2 (tet methylcytosine dioxygenase 2)
- SFTPA2 (surfactant protein A2)
- PPP1R3B (protein phosphatase 1 regulatory subunit 3B)
- UBQLN1 (ubiquilin 1)
- RAB18 (RAB18, member RAS oncogene family)
- NSD3 (nuclear receptor binding SET domain protein 3)
- CCNL1 (cyclin L1)
- SRPK1 (SRSF protein kinase 1)
- ITPR1 (inositol 1,4,5-trisphosphate receptor type 1)
- RIC1 (RIC1 partner of RAB6A GEF complex)
- UBA6 (ubiquitin like modifier activating enzyme 6)
- BAZ2A (bromodomain adjacent to zinc finger domain 2A)
- FNDC3B (fibronectin type III domain containing 3B)
- POU2F1 (POU class 2 homeobox 1)
- HELZ (helicase with zinc finger)
- PAWR (pro-apoptotic WT1 regulator)
- ANO6 (anoctamin 6)
- TRIM33 (tripartite motif containing 33)
- FHIP1A (FHF complex subunit HOOK interacting protein 1A)
- MEMO1 (mediator of cell motility 1)
- PPP1R15A (protein phosphatase 1 regulatory subunit 15A)
- HP1BP3 (heterochromatin protein 1 binding protein 3)
- CKAP5 (cytoskeleton associated protein 5)
- PDS5B (PDS5 cohesin associated factor B)
- CENPF (centromere protein F)
- YEATS2 (YEATS domain containing 2)
- MED15 (mediator complex subunit 15)
- PTBP2 (polypyrimidine tract binding protein 2)
- SFXN1 (sideroflexin 1)
- NCOR1 (nuclear receptor corepressor 1)

Decreased expression (100):
- HSPA5 (heat shock protein family A (Hsp70) member 5)
- MT2A (metallothionein 2A)
- UBC (ubiquitin C)
- GAPDH (glyceraldehyde-3-phosphate dehydrogenase)
- AHNAK (AHNAK nucleoprotein)
- RPS27A (ribosomal protein S27a)
- RPL23 (ribosomal protein L23)
- ACTG1 (actin gamma 1)
- HSP90AB1 (heat shock protein 90 alpha family class B member 1)
- PABPC1 (poly(A) binding protein cytoplasmic 1)
- ENO1 (enolase 1)
- LOC112694756 (uncharaterized LOC112694756)
- TMSB10 (thymosin beta 10)
- TPT1 (tumor protein, translationally-controlled 1)
- RPLP1 (ribosomal protein lateral stalk subunit P1)
- EXT1 (exostosin glycosyltransferase 1)
- SERPINE1 (serpin family E member 1)
- ITGB1 (integrin subunit beta 1)
- RPS6 (ribosomal protein S6)
- JUN (Jun proto-oncogene, AP-1 transcription factor subunit)
- RPL7A (ribosomal protein L7a)
- RPS8 (ribosomal protein S8)
- HSP90B1 (heat shock protein 90 beta family member 1)
- RPL12 (ribosomal protein L12)
- ABL2 (ABL proto-oncogene 2, non-receptor tyrosine kinase)
- RPS3 (ribosomal protein S3)
- MCL1 (MCL1 apoptosis regulator, BCL2 family member)
- RPL37A (ribosomal protein L37a)
- EIF4A1 (eukaryotic translation initiation factor 4A1)
- RPS24 (ribosomal protein S24)
- HNRNPA2B1 (heterogeneous nuclear ribonucleoprotein A2/B1)
- RPS12 (ribosomal protein S12)
- RPLP2 (ribosomal protein lateral stalk subunit P2)
- RPL9 (ribosomal protein L9)
- RPL30 (ribosomal protein L30)
- RPL8 (ribosomal protein L8)
- RPL35A (ribosomal protein L35a)
- RPL7 (ribosomal protein L7)
- RPS19 (ribosomal protein S19)
- PKM (pyruvate kinase M1/2)
- IFI16 (interferon gamma inducible protein 16)
- PTMA (prothymosin alpha)
- HSP90AA1 (heat shock protein 90 alpha family class A member 1)
- RPS21 (ribosomal protein S21)
- SET (SET nuclear proto-oncogene)
- ASAP1 (ArfGAP with SH3 domain, ankyrin repeat and PH domain 1)
- RPL26 (ribosomal protein L26)
- ARHGAP22 (Rho GTPase activating protein 22)
- EEF2 (eukaryotic translation elongation factor 2)
- LAMB3 (laminin subunit beta 3)
- TPM4 (tropomyosin 4)
- PCBP2 (poly(rC) binding protein 2)
- IMMP2L (inner mitochondrial membrane peptidase subunit 2)
- RPL19 (ribosomal protein L19)
- NPM1 (nucleophosmin 1)
- SMURF2 (SMAD specific E3 ubiquitin protein ligase 2)
- STAT1 (signal transducer and activator of transcription 1)
- EEF1G (eukaryotic translation elongation factor 1 gamma)
- RPL35 (ribosomal protein L35)
- RPS29 (ribosomal protein S29)
- PRRC2B (proline rich coiled-coil 2B)
- TM4SF1 (transmembrane 4 L six family member 1)
- RPS13 (ribosomal protein S13)
- RPL34 (ribosomal protein L34)
- RPL31 (ribosomal protein L31)
- SEMA3A (semaphorin 3A)
- NAP1L1 (nucleosome assembly protein 1 like 1)
- DNAJC5 (DnaJ heat shock protein family (Hsp40) member C5)
- G0S2 (G0/G1 switch 2)
- TIMP1 (TIMP metallopeptidase inhibitor 1)
- RPS4X (ribosomal protein S4 X-linked)
- TOP1 (DNA topoisomerase I)
- RPS11 (ribosomal protein S11)
- S100A6 (S100 calcium binding protein A6)
- RPS25 (ribosomal protein S25)
- RBM25 (RNA binding motif protein 25)
- RPL5 (ribosomal protein L5)
- FTL (ferritin light chain)
- RPS23 (ribosomal protein S23)
- HSPA9 (heat shock protein family A (Hsp70) member 9)
- RPL32 (ribosomal protein L32)
- RPS16 (ribosomal protein S16)
- VPS13B (vacuolar protein sorting 13 homolog B)
- SFPQ (splicing factor proline and glutamine rich)
- RPL28 (ribosomal protein L28)
- POTEF (POTE ankyrin domain family member F)
- UPP1 (uridine phosphorylase 1)
- EIF4G3 (eukaryotic translation initiation factor 4 gamma 3)
- RPS15 (ribosomal protein S15)
- UAP1 (UDP-N-acetylglucosamine pyrophosphorylase 1)
- MYL6 (myosin light chain 6)
- RPS17 (ribosomal protein S17)
- MTDH (metadherin)
- RPL11 (ribosomal protein L11)
- RPLP0 (ribosomal protein lateral stalk subunit P0)
- RPL36A (ribosomal protein L36a)
- EEF1D (eukaryotic translation elongation factor 1 delta)
- HSPD1 (heat shock protein family D (Hsp60) member 1)
- RPS5 (ribosomal protein S5)
- IFI6 (interferon alpha inducible protein 6)
